Organism: Homo sapiens
Source: Enrichr library LINCS L1000 Chem Pert
Set type: genes differentially expressed after treatment with a drug or compound
Resource: https://clue.io/

Up-regulated or higher (76):
ADRA1A, AGER, AHCYL2, ALDH1A3, AMHR2, ARID4B, ATN1, ATP6V0A1, ATXN1, CAMK2B, CDC14B, CEP72, CYP2E1, ECE2, ECEL1, EDA2R, EIF1, ENPP1, FAM234B, FERMT2, FGFR3, GAPDH, GJB3, GPRASP3, GYG2,
HNRNPA3, IDH3B, IGFALS, IGFBP6, IGHM, IL16, IL27RA, ITCH, ITIH4, ITSN1, KBTBD11, KCND3, KLHL22, KLHL27, LAMC3, LHCGR, MAP2K2, MEIS3P1, MT1G, MTMR7, NBR1, NCR3, NOX1, NPR2, NPRL3,
NR0B1, NR0B2, NR3C2, NRIP2, NRIP3, NRXN2, P2RY13, POU3F2, PPFIBP2, PPIA, PRPF18, PRPSAP2, PRY, PTMA, SOS2, TAF1D, TGFB2, VAMP1, WASHC3, WNT7A, WSB2, ZBTB24, ZFAND5, ZWINT, ZXDB,
ZXDC

Down-regulated or lower (107):
ABCC2 ABCC5 ACTN2 ADH5 ADM AGK ALOX12 AMDHD2 ANGPTL2 ANKRD55 AP1M2 APOM AQP1 AQP7 ARHGAP25 ARID5B ARL4D ARMC9 ATP1B2 ATP2C1 ATXN3L AURKA BAP1 BCR BLK
BNC2 C3 CACNA1I CARMIL1 CASP3 CCR2 CD40 CD6 CDC42EP4 CELF2 CENPC CENPS CHI3L1 CHIC2 CHP2 COIL COL4A3 COL9A2 CORIN CREBBP CUL4B CUL9 CYLD DCAF8 DEGS1
DHPS DMP1 DMTF1 DOK5 DPYD DPYSL3 DPYSL4 DSCR4 DUS1L EDNRB EED EGFR EML3 FBXL12 FBXL6 FGF21 FGFR1 FKBP4 FN1 GHRH GNG11 GPR135 GTF3C2 H1-1 HCG4B
HEATR1 HFE HLA-C JMJD6 KHDC4 KIF14 KLHL21 LIPA MTERF3 NNT OXA1L PLSCR3 PPAT PRDX6 PSMC6 PSMD2 PSPN PTK2B PTPN6 PUM2 PVRIG RAB3GAP1 RNH1 SH3BP5 SMNDC1
SQOR STAT5B TCERG1 TFAP2A TRMT5 USP14 YJU2

Gene set: CPC006 HCC15 6H-16-hydroxytriptolide-0.08
